Gene set: Demeclocycline_HS-578T
Species: Homo sapiens
Database: Harmonizome dataset Tahoe Therapeutics Tahoe 100M Perturbation Atlas
Description: Demeclocycline perturbation in HS-578T cell line (Tahoe Therapeutics)
Set type: drug perturbation
Association: gene-drug perturbation associations by differential expression of gene following drug perturbation
Measurement: gene expression by RNA-seq

Increased expression (100):
HSP90B1, CXCL8, HSPA5, GOLGB1, TM4SF1, NDRG1, ERRFI1, HSP90AB1, CALR, ZSWIM6, ENO1, JARID2, PLOD2, CANX, PPP1R15A, SQSTM1, LIMS1, AHNAK, NPM1, HIVEP2, RND3, RABGEF1, BNIP3L, GBE1, FMNL2,
COL6A3, TTC3, PDIA5, GFPT1, TPT1, GANAB, COL3A1, PDIA3, STC1, AKAP9, ST3GAL1, DPYSL2, FAM107B, CCDC47, NAP1L1, HM13, AKAP12, SP100, ANXA1, UBR4, BRD2, BACE2, LARS1, LHFPL2, IQGAP1,
HSPA9, EFNA5, IARS1, FGFR1, EIF1, CDK13, XPOT, SLC4A7, ITGA2, ZBTB38, LAMC1, PARP14, ASAP1, NDEL1, CDH13, KCNMA1, GOLGA4, ATXN1, ASPH, LDHA, HDAC9, HSPA8, APLP2, SEC22A, SEC31A,
RPS8, PTGS2, JUN, SLC5A3, SSR1, TMF1, ARIH1, IGFBP7, MYO1E, PMM2, CSNK1A1, FBXL13, FNIP1, RSRP1, PTPRM, TARS1, ANKHD1, SPSB1, ABL2, TBX3, IFI16, SERINC1, ZEB2, CALM2, GLRX

Decreased expression (100):
- COL1A1 (collagen type I alpha 1 chain)
- VIM (vimentin)
- SPARC (secreted protein acidic and cysteine rich)
- IGFBP3 (insulin like growth factor binding protein 3)
- TMSB10 (thymosin beta 10)
- MT1X (metallothionein 1X)
- SERPINE1 (serpin family E member 1)
- PABPC1 (poly(A) binding protein cytoplasmic 1)
- DPYD (dihydropyrimidine dehydrogenase)
- ATP13A3 (ATPase 13A3)
- CALD1 (caldesmon 1)
- GAPDH (glyceraldehyde-3-phosphate dehydrogenase)
- PTMA (prothymosin alpha)
- FTL (ferritin light chain)
- VCAN (versican)
- TPM4 (tropomyosin 4)
- COL1A2 (collagen type I alpha 2 chain)
- RPL35A (ribosomal protein L35a)
- POTEF (POTE ankyrin domain family member F)
- MARCKS (myristoylated alanine rich protein kinase C substrate)
- ITGA5 (integrin subunit alpha 5)
- PFN1 (profilin 1)
- TMSB4X (thymosin beta 4 X-linked)
- TPM1 (tropomyosin 1)
- COL7A1 (collagen type VII alpha 1 chain)
- SEMA5A (semaphorin 5A)
- TRIO (trio Rho guanine nucleotide exchange factor)
- CYB5R3 (cytochrome b5 reductase 3)
- FTH1 (ferritin heavy chain 1)
- ICAM1 (intercellular adhesion molecule 1)
- YWHAZ (tyrosine 3-monooxygenase/tryptophan 5-monooxygenase activation protein zeta)
- MAML2 (mastermind like transcriptional coactivator 2)
- TRPS1 (transcriptional repressor GATA binding 1)
- EXT1 (exostosin glycosyltransferase 1)
- ADAMTS6 (ADAM metallopeptidase with thrombospondin type 1 motif 6)
- CLIC4 (CLIC family member 4)
- LGALS1 (galectin 1)
- NFIX (nuclear factor I X)
- ZFAND3 (zinc finger AN1-type containing 3)
- ZFPM2 (zinc finger protein, FOG family member 2)
- QKI (QKI, KH domain containing RNA binding)
- COL6A1 (collagen type VI alpha 1 chain)
- MT2A (metallothionein 2A)
- RICTOR (RPTOR independent companion of MTOR complex 2)
- TAPBP (TAP binding protein)
- PKM (pyruvate kinase M1/2)
- ZC3HAV1 (zinc finger CCCH-type containing, antiviral 1)
- COL5A1 (collagen type V alpha 1 chain)
- NKAIN3 (sodium/potassium transporting ATPase interacting 3)
- CNTN5 (contactin 5)
- VEGFC (vascular endothelial growth factor C)
- EDIL3 (EGF like and discoidin domains 3)
- PDE4D (phosphodiesterase 4D)
- AXL (AXL receptor tyrosine kinase)
- RPL8 (ribosomal protein L8)
- PTK2 (protein tyrosine kinase 2)
- RPS6 (ribosomal protein S6)
- SRPK2 (SRSF protein kinase 2)
- SH3BGRL3 (SH3 domain binding glutamate rich protein like 3)
- RNF145 (ring finger protein 145)
- SBF2 (SET binding factor 2)
- ZNF292 (zinc finger protein 292)
- EGR1 (early growth response 1)
- CAV1 (caveolin 1)
- SLC39A14 (solute carrier family 39 member 14)
- RBMS1 (RNA binding motif single stranded interacting protein 1)
- RPL28 (ribosomal protein L28)
- KMT2E (lysine methyltransferase 2E (inactive))
- FRMD4A (FERM domain containing 4A)
- SULF1 (sulfatase 1)
- S100A9 (S100 calcium binding protein A9)
- DPYSL3 (dihydropyrimidinase like 3)
- ERO1A (endoplasmic reticulum oxidoreductase 1 alpha)
- NPEPPS (aminopeptidase puromycin sensitive)
- FOSL1 (FOS like 1, AP-1 transcription factor subunit)
- MAP1B (microtubule associated protein 1B)
- S100A6 (S100 calcium binding protein A6)
- UBR5 (ubiquitin protein ligase E3 component n-recognin 5)
- BNC2 (basonuclin zinc finger protein 2)
- WSB1 (WD repeat and SOCS box containing 1)
- KHDRBS1 (KH RNA binding domain containing, signal transduction associated 1)
- YWHAQ (tyrosine 3-monooxygenase/tryptophan 5-monooxygenase activation protein theta)
- TENM3 (teneurin transmembrane protein 3)
- MKLN1 (muskelin 1)
- LTBP1 (latent transforming growth factor beta binding protein 1)
- ITGAV (integrin subunit alpha V)
- BSG (basigin (Ok blood group))
- NREP (neuronal regeneration related protein)
- USP3 (ubiquitin specific peptidase 3)
- CCNL1 (cyclin L1)
- TPI1 (triosephosphate isomerase 1)
- UQCRB (ubiquinol-cytochrome c reductase binding protein)
- NAMPT (nicotinamide phosphoribosyltransferase)
- VPS13B (vacuolar protein sorting 13 homolog B)
- ACSL3 (acyl-CoA synthetase long chain family member 3)
- P4HB (prolyl 4-hydroxylase subunit beta)
- CADM1 (cell adhesion molecule 1)
- SMIM44 (small integral membrane protein 44)
- RPS19 (ribosomal protein S19)
- TAGLN2 (transgelin 2)
